Organism: Rattus norvegicus
Source: Enrichr library DrugMatrix
Set type: genes differentially expressed in rat or human cells and tissues after a compound
Resource: https://ntp.niehs.nih.gov/drugmatrix/

Up-regulated or higher (331):
Eif2b5 Wsb2 Serf2 Pkig Bpnt1 Rnf130 Gne Mtarc1 Man1a1 Itm2c Usp2 Pmpca Srsf5 Cyp2a2 Spcs3 Pah Gbe1 Rnase4 Lamtor2 Stap2 Ethe1 Zc3h15-ps3 Mtarc2 Vegfa Hacl1
Chpt1 Pdia5 UGT1A6 Dus1l Nsdhl Slc10a1 Gnmt Cdc45 Furin Tacr1 Agxt2 Tm9sf2 Prodh2 Ak4 Havcr1 Adtrp Sdhb Dynll2 Aox1 Ddc Cyb5a Cyp7a1 Serpina10 Lipc Vkorc1
Uxt Kmo Aasdhppt Slc39a8 Tmem218 Rbbp7 Serpina3n Slc38a3 A2m Ndufb8 Hadh Eif3h Comt Pbld1 Ccl22 Herpud1 RGD1561181 Tsen34 Adhfe1 Fbxw5 Tmem205 Perp C13h1orf115 Nrep Hsbp1
Tmt1a Hcfc1r1 Vps4a Emc3 Depp1 Trappc13 Hsd17b2 Asic3 Apoa5 Cenpi Dgat2 Serpind1 Etf1 Tmem183a Gmppa Tm4sf4 Mcee Pex5 Itih4 Mpc1 F10 Cpn1 Mrpl53 Jade1 Dcxr
Serpina3c Ca3 Minpp1 Commd5 Prdx1 Dpys Mvk Kgd4 Alb Klf9 Ndufa3 Tmem223 Ppp2r2d Nop10 Cope Tuba1b Pitpnb Banf1 Tpt1 Sds Reln Sc5d Ndufb5 HSD3B Rcl1
Pon2 Larp4b Fmo5 Fbxo9 Xylb Cisd1 Gars1 Mtss1 Cyp3a23-3a1 Mrps5 Vps25 Mgst1 Prelid1 Tnf Supt16h Cnn3 Nsun2 Gucy1b2 Tcp1 Gsta3 Chdh Retsat Ephx2 Cpne8 Tprg1l
Ptgr1 Rnls Sdhd Ivd Ndufb10 Grhpr Rarres2 Pex13 Tgoln2 Ces1e Slc2a9 Mpnd Snx2 Os9 Fth1 Pacc1 Tnfsf12 Park7 Srd5a1 Rpl32 Hp Anapc5 Cxcl12 Sult1a1 Ace
Ftcd Mat1a Tram1 Acy1 Msmo1 Slc2a2 Slco2b1 Tmem150a Stradb Gstt3 Ankrd46 Klkb1 Ctdsp1 Ndufb11 Lrp1 Urah Dnpep Fabp1 Aspg Glul Alad Icam1 Ndufs2 Fetub Gys2
Jkamp Reep6 Tm9sf4 Pmvk Erlin1 Ndufb7 Sypl1 Aldh3a2 Anapc11 Hal Adh1c Ilk Pgrmc1 Lurap1l Enpp3 Ephx1 As3mt Wfdc2 Clybl Nedd4 Cp Rpl10 Rbm8a Arg1 Cyp2e1
Macrod1 Map2k5 Bkgd Usf2 LOC679725 Ubl3 Haao Ebp RGD1565157 Pfdn2 Fads1 Acadvl Gc Pyroxd2 Uqcrh F5 Atp5f1a Nr1i2 Swi5 Cpt1a Fads2 Ppp4r3a Selenop Unc50 Sparcl1
Ang Stmp1 Sar1b Fcf1 Serpina11 Gsta2 Nme6 Gamt Myd88 Snx5 Hmgn1 Mgat4b Pecr Ugdh Cops4 Rpl23 Atp5mf Kti12 Tmem248 Cyp1a2 Cd1d1 Cox18 Ctsf Cpb2 Pigr
Tnfrsf1a Adh4 CES5 Pabir1 Acss2 Clu Hpn Bri3 Hrg Fbp1 Esd Acat1 Sparc Popdc2 Hspa8 Ltbp4 Amfr Slc19a2 Spp2 Oaf Sulf2 Plg Pccb Ugt2b15 Sdc2
Mrfap1 Akr1d1 Pon1 Aldh6a1 Slc25a10 Rrbp1 Sorbs1 Dynlt3 Slc37a4 Snrpel1 Gtf2h5 Serping1 Ugp2 Mst1 Churc1 Mrpl52 C18h18orf32 Aadat Ccs Chmp5 Lgals8 Micos10 Shmt2 Nr2f6 Etfb
Rps19 Rnf128 Rbm25l1 Stard10 Asgr1 Zfand6

Down-regulated or lower (269):
Abcb11, Acaa2, Acadl, Acadm, Acly, Acox2, Acsl1, Acsl4, Acta2, Adi1, Adipor2, Aif1, Akr1c14, Alas2, Amacr, Apcs, Apoa1, Apoa2, Apoc1, Apoe, Araf, Arf4, Arf5, Tat, Atp1b1,
Atp5f1c, Atp5f1d, Atp5mc1, Atp5mc3, Atp5pb, Atp6v0b, Avpr1a, Azgp1, Baat, Babam2, Bola1, Bsg, C1qa, C1qb, C1qc, C2, C4bpa, C4bpb, C9, Calm2, Canx, Cavin3, Cbs, Ccl6, Cd63,
Cd74, Cdc42, Cdc50a, Cdh1, Cebpa, Cela1, Cept1, Cfi, Cfl1, Chka, Cib1, Cideb, Clec4f, Clk4, Clp1, Clpx, Copb2, Cops9, Cox5a, Cox7b, Creg1, Crem, Crot, Csad, Csrp1,
Cstb, Cth, Ctsc, Ctss, Cxcl9, Cycs, Cyp2c22, Cyp2c6, Cyp2f4, Cyp3a18, Dcaf4, Ddx6, Decr1, Dnajc3, Dnase1l3, Dohh, Dpyd, Echs1, Eci3, Egfr, Eif2s1, Enpp1, Fabp7, Fahd1, Fcgr3a,
Fcna, G0s2, G6pc1, Gckr, Gda, Gdi2, Gjb1, Gk, Gmfg, Gpat4, Grn, Grpel1, Gstm1, Hadhb, Hao2, Hmga2, Hprt1, Hsd17b6, Hsd3b7, Hspa5, Hspe1, Id2, Inhbe, Inpp5d, Insig2,
Irf7, Itih3, Kctd6, Pnp, Kynu, Lage3, Lamp1, Lamp2, Lcat, Ldha, Ldhal1, Lman1, LOC100125365, LOC100910973, LOC120101643, LOC366772, LOC498277, Ly86, Macroh2a1, Maob, Mdh2, Mif, Mrpl28, Mxd4, Ndufa5,
Nedd4l, Nedd8, Nfe2l2, Ninj1, Nme3, Nnt, Notch2, Npm1, Nubp1, Oas1k, Osgin1, Otc, P4hb, Pck1, Pdia3, Pdia4, Pfdn5, Pgam1, Phb2, Plac8, Plrg1, Pnrc1, Ppa1, Ppp1r3c, Prdx2,
Prdx4, Proc, Prph, Psma1, Psma4, Psma5, Psma6, Psmb10, Psmb3, Psmb9, Psmc4, Psmd2, Psme1, Psme2, Pts, Pttg1ip, Pxmp4, Rab11a, Rbp1, RGD1309362, RGD1564906, RGD1565889, Rnaset2, Rpl10a, Rpl12,
Rpl6, Rpp14, Rps10, Rps11, Rps17, Rps3a, Rps6, Rpsa, Rraga, RT1-Da, RT1-DMb, Scarb1, Sccpdh, Sdf2l1, Sec11a, Selenow, Serp1, Serpina3m, Sert1, Shfl, Sigmar1, Skap2, Slc16a1, Slc22a18, Slc25a25,
Slc25a30, Slc27a2, Slc38a2, Slc66a2, Slc7a9, Slco1a1, Smad5, Smim7, Snx3, Sod2, Srsf11, Sub1, Sult1e1, Sult2a1, Sumo3, Tbca, Tfrc, Timm10, Tmbim6, Tmed10, Tmed2, Tmed7, Tmem14c, Tmem97, Tpd52l2,
Trir, Tsku, Tst, Txn1, Tyrobp, Uba2, Ube2l6, Ufsp2, Upb1, Uso1, Usp18, Vdac2, Vdac3, Vmp1, Vps51, Xpc, Ybx3, Zfp36l1, Znrf1

Set: Doxorubicin-0.65 mg/kg in Saline-Rat-Liver-5d
